Set: LJP009 HEPG2 24H-XMD-892-10
Species: Homo sapiens
Database: Enrichr library LINCS L1000 Chem Pert
Set type: genes differentially expressed after treatment with a drug or compound
Resource: https://clue.io/

Up-regulated or higher (52):
AAMDC, ACKR3, ADD3, ANXA3, ASMTL, ATF3, BNIP3L, CALM1, CDKN1C, CYBA, DUSP10, DUSP6, EFNB2, EGR1, ENPP4, FABP4, FEZ2, FHL1, FOSB, GOLGA8H, GSTZ1, H1-2, IFI27, IFI44L, IFI6,
KIF2C, KRT7, LDHB, LRPAP1, MYO6, PLA2G15, PLAAT3, PLAGL1, PLAT, PRKAR2B, PSIP1, PTPRD, QKI, SGK1, SLC25A4, SMAD3, STUB1, TACSTD2, TCF4, TCFL5, TNFRSF21, TNIP1, UCP2, VLDLR, YPEL5,
ZCCHC24, ZNF451

Down-regulated or lower (121):
- TMEM176A (transmembrane protein 176A)
- SCARB2 (scavenger receptor class B member 2)
- C6orf62 (chromosome 6 open reading frame 62)
- IL1R2 (interleukin 1 receptor type 2)
- FAS (Fas cell surface death receptor)
- SERPING1 (serpin family G member 1)
- LGALS3BP (galectin 3 binding protein)
- SLC16A1 (solute carrier family 16 member 1)
- GNA13 (G protein subunit alpha 13)
- PSPH (phosphoserine phosphatase)
- APOB (apolipoprotein B)
- TF (transferrin)
- SLC39A8 (solute carrier family 39 member 8)
- TWIST1 (twist family bHLH transcription factor 1)
- VDAC1 (voltage dependent anion channel 1)
- PROS1 (protein S)
- SFRP1 (secreted frizzled related protein 1)
- ABLIM1 (actin binding LIM protein 1)
- STEAP1 (STEAP family member 1)
- CFB (complement factor B)
- CD99 (CD99 molecule (Xg blood group))
- PSMB8 (proteasome 20S subunit beta 8)
- BDH1 (3-hydroxybutyrate dehydrogenase 1)
- ITIH2 (inter-alpha-trypsin inhibitor heavy chain 2)
- S100P (S100 calcium binding protein P)
- CLEC5A (C-type lectin domain containing 5A)
- APOH (apolipoprotein H)
- TMEM176B (transmembrane protein 176B)
- YWHAE (tyrosine 3-monooxygenase/tryptophan 5-monooxygenase activation protein epsilon)
- ASGR2 (asialoglycoprotein receptor 2)
- APOA2 (apolipoprotein A2)
- AKR1C3 (aldo-keto reductase family 1 member C3)
- ACAA2 (acetyl-CoA acyltransferase 2)
- ME2 (malic enzyme 2)
- TOX3 (TOX high mobility group box family member 3)
- DENND1B (DENN domain containing 1B)
- CRYBG1 (crystallin beta-gamma domain containing 1)
- IL32 (interleukin 32)
- ICAM3 (intercellular adhesion molecule 3)
- CEACAM6 (CEA cell adhesion molecule 6)
- GBP1 (guanylate binding protein 1)
- IGKC (immunoglobulin kappa constant)
- ACOX2 (acyl-CoA oxidase 2)
- FRZB (frizzled related protein)
- SERPINE1 (serpin family E member 1)
- PTPRZ1 (protein tyrosine phosphatase receptor type Z1)
- ANPEP (alanyl aminopeptidase, membrane)
- JMJD6 (jumonji domain containing 6, arginine demethylase and lysine hydroxylase)
- PCOLCE (procollagen C-endopeptidase enhancer)
- IGHM (immunoglobulin heavy constant mu)
- CMAHP (cytidine monophospho-N-acetylneuraminic acid hydroxylase, pseudogene)
- AHSG (alpha 2-HS glycoprotein)
- NDP (norrin cystine knot growth factor NDP)
- C5 (complement C5)
- LGALS4 (galectin 4)
- STEAP3 (STEAP3 metalloreductase)
- PDSS1 (decaprenyl diphosphate synthase subunit 1)
- AQP9 (aquaporin 9)
- SERPINA1 (serpin family A member 1)
- GASK1B (golgi associated kinase 1B)
- SPP1 (secreted phosphoprotein 1)
- RAP1GAP (RAP1 GTPase activating protein)
- IFRD2 (interferon related developmental regulator 2)
- CAMK2N1 (calcium/calmodulin dependent protein kinase II inhibitor 1)
- MBNL2 (muscleblind like splicing regulator 2)
- PON3 (paraoxonase 3)
- TFR2 (transferrin receptor 2)
- AZGP1 (alpha-2-glycoprotein 1, zinc-binding)
- GLUL (glutamate-ammonia ligase)
- MAPK13 (mitogen-activated protein kinase 13)
- IL17RB (interleukin 17 receptor B)
- GBP2 (guanylate binding protein 2)
- CD24 (CD24 molecule)
- RNF128 (ring finger protein 128)
- SOX4 (SRY-box transcription factor 4)
- TM9SF3 (transmembrane 9 superfamily member 3)
- PTPRO (protein tyrosine phosphatase receptor type O)
- ARG1 (arginase 1)
- VEGFA (vascular endothelial growth factor A)
- PON2 (paraoxonase 2)
- F5 (coagulation factor V)
- SCRG1 (stimulator of chondrogenesis 1)
- AMD1 (adenosylmethionine decarboxylase 1)
- CD1E (CD1e molecule)
- TM4SF4 (transmembrane 4 L six family member 4)
- ORM1 (orosomucoid 1)
- RAI14 (retinoic acid induced 14)
- CHI3L1 (chitinase 3 like 1)
- CXCL10 (C-X-C motif chemokine ligand 10)
- VCAN (versican)
- SLC39A14 (solute carrier family 39 member 14)
- ALDH1A1 (aldehyde dehydrogenase 1 family member A1)
- C1R (complement C1r)
- TSPAN4 (tetraspanin 4)
- RSL1D1 (ribosomal L1 domain containing 1)
- CIDEB (cell death inducing DFFA like effector b)
- KRT23 (keratin 23)
- PLAAT4 (phospholipase A and acyltransferase 4)
- HNMT (histamine N-methyltransferase)
- APOC3 (apolipoprotein C3)
- DPYD (dihydropyrimidine dehydrogenase)
- SORBS3 (sorbin and SH3 domain containing 3)
- SLAMF8 (SLAM family member 8)
- SPINK1 (serine peptidase inhibitor Kazal type 1)
- TTR (transthyretin)
- SELENBP1 (selenium binding protein 1)
- POSTN (periostin)
- TDO2 (tryptophan 2,3-dioxygenase)
- CPE (carboxypeptidase E)
- DNAJB6 (DnaJ heat shock protein family (Hsp40) member B6)
- ALB (albumin)
- SERPINF1 (serpin family F member 1)
- ARHGDIA (Rho GDP dissociation inhibitor alpha)
- CEACAM1 (CEA cell adhesion molecule 1)
- CALD1 (caldesmon 1)
- CXCL9 (C-X-C motif chemokine ligand 9)
- SMCO4 (single-pass membrane protein with coiled-coil domains 4)
- TRBC1 (T cell receptor beta constant 1)
- C1S (complement C1s)
- MAOB (monoamine oxidase B)
- SLC1A3 (solute carrier family 1 member 3)
